Gene list: BRD-K78074905
Species: Homo sapiens
Database: Harmonizome dataset LINCS L1000 CMAP Chemical Perturbation Consensus Signatures
Set type: small molecule perturbation
Association: gene-small molecule associations by differential expression of gene following small molecule perturbation
Measurement: gene expression by L1000 assay

Increased expression (208):
CDC42EP4, PNPLA6, IL15, PELP1, FLT3LG, ZDHHC8BP, LGALS3BP, CTSF, OSR2, BCAT2, APOA4, PCYOX1L, XAB2, HMGCL, ARHGAP28, PGLS, RASSF7, CC2D1A, PLEKHF1, ARL4D, RABAC1, CFTR, HSPB3, IFI35, AAMDC,
EXTL3, VGLL3, ASCC3, MAP4K2, APOA1, KIF1C, PRMT2IP, CCDC22, CDC25B, INSL3, EPHB6, SMG6, SOX12, ASAP3, ZNF79, P3H1, KCNK15, COL7A1, PDGFRB, TNNT1, LOXL1, RSF1, DPP4, OXT, RUNX1T1,
DAG1, RFXANK, CARM1, VWA1, UQCRC1, GBP2, HCFC1R1, TNFRSF1B, MEA1, PKN1, MRPL28, BST2, CBS, CCNA1, BAZ2A, GBF1, SGCG, MVP, BORCS6, FNDC11, LRFN3, TAX1BP3, SMARCAL1, SLCO3A1, GDF11,
DBP, RARRES2, DYRK1B, PCSK7, CLIP3, CELSR3, ARAP1, GATA4, TMPRSS4, IFT140, GSDMD, PPP2R3B, GPR107, PNPO, NADSYN1, WNT5A, COLQ, CCL27, ECSIT, P2RX3, PCDH1, CNOT3, GCDH, ARL6IP4, PLAAT3,
RHOG, F10, UBXN1, RAI2, WNT2B, OVOL2, SST, SMAD6, CPTP, HIF1AN, IFITM2, SPTAN1, EXOSC1, DPYSL3, CCN5, CDKN2A, MAP2K2, RBM42, CTDSP1, COL16A1, EGLN2, SERPING1, MAZ, DPEP3, CAVIN3,
ANKRD53, RBCK1, RARG, ITPR2, BRDT, SUGP1, ETFB, DMAC2, ADRA2C, ARHGEF1, GUCY2C, PAFAH1B3, VTN, DOK4, LILRA1, ZNF358, MEIS1, P3H4, FBLN1, TNK2, PWWP3A, ILRUN, CD226, NPR1, CUEDC2,
TJP3, MID1IP1, REX1BD, ITGB8, TMEM115, ERI3, QPRT, VPS16, PPP2R2B, DKKL1, ACOT8, POLL, LIG1, ECH1, CNTNAP2, IL32, FCHO1, PIN1, NSD1, IRF3, PSORS1C1, RECK, CAPN5, SUSD4, OCEL1,
ZMYM3, ETV2, GBA1LP, DVL2, DCAF15, SLC25A23, PACS1, GBX2, STRN4, SLC16A5, H2AC6, TMEM74B, NCKIPSD, GFER, HDHD3, PHF7, RNF31, CLPB, TTLL5, FANCE, PTPRA, CACNG5, LTBP4, NBR1, TRIM28,
MAP4, MAP3K11, PHF20, B4GALT7, SOX15, HOXC13, PTGER2, UCP2

Decreased expression (183):
MSRA, ADGRA3, TGFA, YRDC, MCTP1, HAO2, MERTK, AMD1, SLC25A40, SLC12A3, MS4A3, CACYBP, E2F6, MMP8, CA8, PUM3, PROZ, ODR4, TRMT11, HHEX, ALDH8A1, NPL, FCGRT, ARSB, SPP1,
TMEM243, FGF1, CD163, UCHL5, NPHS2, SATB2, RNF138, USPL1, CCNJ, CALU, DDX18, TRAF6, COQ10B, UAP1, PTP4A1, SLC13A3, DGUOK, AP1AR, FPR3, STK32B, PAXBP1, HMGA2, NRN1, CHMP3, ADAT1,
TXNRD1, MAPK10, DBF4, STRAP, DDAH1, QTRT2, SLC22A6, LGMN, HOXA11, GNL3, TASOR2, PLOD2, CUBN, MARCHF5, KCNA2, SHTN1, DDX21, TEX10, MCM9, SLA, MTPAP, ZNF75D, RHPN1-AS1, DEFA4, RXYLT1,
PFKFB2, NOC3L, EMC8, TRMT2B, CSGALNACT1, TMEM33, PHLPP2, TEX15, ZNF215, KRT10, PTRH2, CAMP, EGLN1, LONRF3, MYLIP, BPI, EPS8, AGR2, GPHN, PSMD14, PRPF18, CCL14, RAD51AP1, CD83, DCP1A,
MIS12, ENOSF1, ZC3H15, MARCHF7, EEF1AKMT3, RNF185, MS4A4A, POLE3, DEF8, LAMA1, SLC5A4, SLC25A37, ELANE, MYC, ZBTB35, UBA5, CYP24A1, SLC27A2, LITAF, CEACAM8, ZNF12, GRB10, RABGGTB, COTL1, GTF3C3,
AFF4, RCHY1, PTPRB, ADSS2, HPCAL1, ZNF280A, EIF2AK3, GOLGA6A, SNRPA1, DCSTAMP, PDZD8, TXLNG, SLC2A9, ASB7, MAK16, SPIN2A, FOLR2, MPHOSPH8, MAP2K1, NMB, MSANTD2, NUFIP1, PNO1, CDC6, SLC5A2,
PFDN2, STRN, GJA4, SLBP, NPAP1, CBFB, LRIF1, NECAP1, ZBTB1, RPE, A2M, SUB1, MED17, ATP12A, FBXL14, PTH1R, SMURF2, PTPRO, PAH, PDSS1, ELK3, MAN1A2, MS4A6A, GPN1, ITPR1,
SNAPC1, DR1, CADPS2, MTHFD2L, CCDC59, SALL1, TFB2M, HMGN1
